Modules of co-essential genes from genome-wide CRISPR screens of cancer cell lines (Wainberg and others, 2021)
Organism: Homo sapiens

Module 400 (enriched for cognition): BBS4, CA12, CHRM1, GRPEL2, GTF2A1L, PAFAH2, TRPM8
Module 401 (enriched for CENP-A containing nucleosome assembly): BUB3, C1orf109, CENPA, CENPH, CENPK, CENPL, CENPN, CENPT, CENPW, HJURP, MIS18A, OIP5, POP5
Module 402 (enriched for U2-type catalytic step 2 spliceosome): BCAS2, CDC5L, CTNNBL1, PPP1R8, PRPF19, SF3A1, SF3A3, SF3B2, WBP11
Module 403 (enriched for protein targeting to mitochondrion): C1orf109, CIAO1, DHX33, FAM96B, GTF2H2C, GTF3C6, HSCB, LYRM4, MMS19, NDOR1, NUBP2, PAK1IP1, PELP1, RPP21, RTCB, SOD1, TIMM10, TIMM9, WDR18, WDR55
Module 404 (enriched for regulation of tumor necrosis factor-mediated signaling pathway): BCL10, BIRC2, CARD10, CHUK, CYLD, GNB2, IKBKB, MALT1, MAP3K7, N4BP1, NFKB2, NFKBIA, NFKBIB, NFKBIE, RBCK1, RNF31, TNFAIP3, TNIP1, TRAF2, TRAF3, TRAF6
Module 405 (enriched for gene silencing by RNA): ANKRD17, BCL2L1, BTG1, CNOT2, CNOT3, CNOT6, PAPOLA
Module 406 (enriched for B cell receptor signaling pathway): ACAT2, BCL6, CD19, CD79A, CD79B, CD81, CYB561A3, DCLRE1A, DIS3L, DOCK2, EBF1, ELMO1, FOXO1, GNAI2, KLHL6, LDLRAP1, LRP10, MEF2B, ODC1, PAG1, PAX5, POU2AF1, POU2F2, RAC2, RHOH, RNF121, SKIV2L, SLC38A1, SRM, SYK, TOX, TTC7A
Module 407 (enriched for CENP-A containing nucleosome assembly): BDP1, CAMLG, CCNH, CENPH, CENPK, DDX46, DIMT1, IK, MED7, PHAX, SMN2, SRFBP1, SRP19, TAF7, TTC1, ZCCHC9
Module 408 (enriched for mitotic cytokinesis): ANLN, BEND3, DIAPH3, FLII, RAB35, SEPT11, SEPT2
Module 409 (enriched for tRNA processing): AK6, C18orf21, C1D, C3orf17, EXOSC1, EXOSC10, HEATR1, NAT10, NOC4L, NOL10, NOL6, NOP9, PARN, PDCD11, POP1, POP4, POP5, POP7, RPP14, RPP30, RPP38, RPP40
Module 410 (enriched for blood vessel remodeling): B4GALT1, BEST3, CCT2, CPM, CPSF6, DDX1, EOGT, FAM3C, FAM49A, FGF8, FGFR4, FRS2, ITCH, LFNG, LRRC10, LYZ, MDM2, MEGF10, MYCN, MYOD1, MYOG, NUP107, OXLD1, PAX3, PDK1, PTPRG, RAB3IP, RAP1B, RBPJ, RUNX2, SLC35E3, SOX8, SPG20, ST3GAL4, TCF12, YEATS4, ZBTB18
Module 411 (enriched for cell adhesion molecule binding): ATHL1, B4GALNT4, BET1L, CDHR5, CHID1, CRACR2B, DRD4, EPS8L2, IFITM5, IRF7, LMNTD2, LRRC56, MUC6, ODF3, PDDC1, PHRF1, PIDD1, PKP3, PNPLA2, RASSF7
Module 412 (enriched for regulation of tumor necrosis factor-mediated signaling pathway): BIRC2, CFLAR, CHUK, CPSF7, CYLD, IKBKB, IL1R1, IL1RAP, MAP3K7, MYD88, NCOA5, RBCK1, RELA, RIPK1, RNF31, TAB2, TRAF2, TRAF6, UBE2N, ZNF638
Module 413 (enriched for positive regulation of cytokinesis): AURKB, BIRC5, CDCA8, ECT2, ESPL1, INCENP, KIF23, MASTL, PRC1, RACGAP1, TOP2A
Module 414 (enriched for ATPase activator activity): BIRC6, COPS4, DNAJA1, DNAJC7, EIF2B4, HECTD1, KCMF1, NFX1, PPP1R15B, UBA6, UBR4, USP19
Module 415 (enriched for chromosome, telomeric region): BLM, MAGOH, MRE11A, NDNL2, NFATC2IP, NSMCE1, NSMCE2, NSMCE4A, RMI1, RMI2, RNF4, SAE1, SMC5, SMC6, SPRTN, TOP3A, TRAIP, UBA2
Module 416 (enriched for small-subunit processome): AK6, C18orf21, C1D, C3orf17, CIRH1A, EXOSC1, EXOSC10, HEATR1, NAT10, NOC4L, NOL10, NOL6, NOP9, PARN, PDCD11, POP4, POP5, RPP38, RPP40, UTP20, WDR43, WDR75
Module 417: BLZF1, C6orf47, DNAJC5, FAM134C, GJA5, S100A10, SFT2D2, TRIM4
Module 418 (enriched for biomineral tissue development): BMP2K, CHST10, HERC3, INSIG2, ODAM, ORMDL1, RALGPS2, SPP1
Module 419: ARMC2, C6orf211, CLVS2, ENPP1, ENPP3, EPB41L2, FABP7, FAM26D, HEY2, HTR1B, HTR1E, IFNGR1, KIAA1919, MCHR2, METTL24, MOXD1, MTFR2, NKAIN2, NT5DC1, OLIG3, OR2A4, PDE7B, PHACTR2, POPDC3, PRSS35, SAMD3, SCML4, SGK1, SLC22A16, SLC35F1, SOGA3, STX11, TAAR6, TCF21, TPD52L1, TRAPPC3L, VNN1, WISP3, ZUFSP
Module 420: ADAMTS7, AP3B2, BBS4, BNC1, C15orf59, CD276, CELF6, CHRNB4, CIB2, CORO2B, CPEB1, CRABP1, CYP11A1, CYP1A1, DAPK2, DIS3L, ETFA, FBXL22, FSD2, GOLGA6B, GOLGA6D, GRAMD2, HCN4, HOMER2, HYKK, IGDCC3, ISLR, LINGO1, LMAN1L, MAN2C1, MEGF11, MYZAP, NEIL1, PARP6, PDE8A, PLEKHO2, PPIB, SCAMP2, SEMA7A, SH3GL3, SKOR1, SLC24A1, SNX22, STRA6, THAP10, THSD4, TM6SF1
Module 421 (enriched for COP9 signalosome): C16orf72, CAND1, COPS2, COPS3, COPS4, COPS5, COPS6, COPS7A, COPS7B, COPS8, DDA1, DDB1, GPS1
Module 422 (enriched for mediator complex): ATXN7, BRD4, BRD9, CCDC101, CCNC, GLTSCR1, KAT2A, MED1, MED10, MED13, MED13L, MED15, MED16, MED19, MED23, MED24, MED25, MLLT1, SMARCD1, SUPT20H, SUPT7L, TADA1, TADA2B, TADA3, TAF10, TAF12, TAF5L, TAF6L, USP22
Module 423 (enriched for histone deacetylase complex): BOD1L1, HDAC3, MGEA5, NCOR1, SETD1A, TBL1XR1
Module 424: BOLL, CDK2AP1, CMPK2, DACT1, HSD17B2, NCOA1, NDST3
Module 425 (enriched for polysomal ribosome): BOP1, COX6C, CPSF1, EIF3E, EIF3H, ENY2, EXOSC4, INTS8, KIAA1429, MED30, MRPL13, MRPS28, MTBP, POLR2K, POP1, PUF60, RAD21, RPL30, RPL7, RPL8, RPS20, RRS1, TAF2, TGS1, TONSL, UTP23, VPS28
Module 426 (enriched for metallocarboxypeptidase activity): ACTL6B, AGBL3, AGFG2, ALKBH4, ARF5, ARMC10, ARPC1B, ASZ1, ATXN7L1, AZGP1, C7orf43, C7orf61, CCDC136, CLDN15, CNPY4, CPA1, CPA4, CPED1, CYP3A43, CYP3A5, CYP3A7, FAM200A, FAM71F2, FBXO24, FLNC, GATS, GJC3, GPC2, GRM8, IFRD1, IFT22, IMMP2L, IRF5, KCND2, LAMB1, LEP, LMOD2, LRCH4, LRWD1, MBLAC1, METTL2B, MOGAT3, MUC12, NYAP1, OR2AE1, PCOLCE, PILRA, PODXL, PON3, PRRT4, PVRIG, RNF148, SERPINE1, SLC12A9, SLC26A5, STRA8, TECPR1, THAP5, TSGA13, UFSP1, WNT2, ZKSCAN1, ZNF394, ZNF789, ZSCAN21, ZSCAN25
Module 427 (enriched for cellular response to gamma radiation): ADRM1, ATM, BRAP, C16orf72, CDKN1A, CENPF, CHEK2, MDM2, MDM4, PPM1D, RPL22, TP53, TP53BP1, USP28, USP42, USP7
Module 428 (enriched for mediator complex): ATXN7, CCDC101, CCNC, KAT2A, MED1, MED10, MED13, MED13L, MED15, MED16, MED17, MED19, MED23, MED24, MED25, MED26, MED7, MED9, MLLT1, SUPT20H, SUPT7L, TADA1, TADA2B, TADA3, TAF10, TAF5L, TAF6L, USP22
Module 429 (enriched for regulation of translational initiation): ALG2, C9orf114, C9orf78, CDC26, CDK9, EXOSC2, GLE1, GTF3C4, GTF3C5, IARS, MED22, MED27, MRPL50, NCBP1, NDOR1, NOL8, NUP214, OBP2A, PRPF4, RBM18, RNF20, RPL35, SEC16A, SEC61B, SECISBP2, SMC2, SURF6, TEX10, TTF1, TXN
Module 430 (enriched for maturation of SSU-rRNA from tricistronic rRNA transcript (SSU-rRNA, 5.8S rRNA, LSU-rRNA)): APCDD1, BRINP2, GTPBP4, NOL10, ZHX2
Module 431 (enriched for cholesterol efflux): ABCG4, ADAMTS15, ADAMTS8, APLP2, APOA1, BACE1, BLID, BSX, C11orf45, CCDC153, CLDN25, DSCAML1, FAM118B, GLB1L3, GRIK4, IGSF9B, KCNJ1, MFRP, MPZL3, NLRX1, OAF, OR6X1, PANX3, PDZD3, SCN3B, SPATA19, THYN1, TMEM136, UBASH3B, UPK2
Module 432 (enriched for mediator complex): BTAF1, DR1, DRAP1, ELL, ICE2, MED1, MED10, MED11, MED15, MED16, MED17, MED18, MED19, MED20, MED21, MED22, MED23, MED24, MED25, MED26, MED27, MED28, MED29, MED30, MED4, MED6, MED7, MED8, MED9, USPL1
Module 433 (enriched for arachidonic acid secretion): BTBD1, C19orf71, MYADM, PLA2G2D, SHOX2, TNFRSF13C
Module 434 (enriched for male meiosis I): BTBD18, C11orf31, CHD1, HNRNPH1, ZNF671
Module 435: BTF3, C18orf21, GOLT1B, HAUS2, MCRS1, MED27, NSA2, WDR33, ZBTB8OS
Module 436 (enriched for GPI anchor biosynthetic process): ALG12, ALG3, ALG8, ALG9, AUP1, CCND2, CHUK, DERL2, DNAJC3, DPM1, DPM2, DPM3, HERPUD1, IKBKB, IKZF3, IRF4, MANF, MEF2C, MPDU1, NFKB1, POU2AF1, PRDM1, RELA, RELB, SEC63, SEL1L, SMAD7, SYVN1, TCF3, UBE2G2, UBE2J1, XBP1
Module 437 (enriched for collagen catabolic process): ANGPTL5, BTG4, C11orf54, C11orf70, C11orf87, C11orf88, CCDC81, CCDC89, CNTN5, DCUN1D5, DDI1, DYNC2H1, FAM76B, FZD4, HEPHL1, KBTBD3, KDM4D, KIAA1377, MMP1, MMP10, MMP13, MMP20, MMP27, MMP3, MMP7, MMP8, MTMR2, NAALAD2, NOX4, PGR, PIWIL4, PRSS23, SLC36A4, TMEM133, TYR
Module 438 (enriched for nucleosome): ALDH5A1, ATAT1, BTN2A1, BTN2A2, CDKAL1, H2AFX, HIST1H1A, HIST1H1B, HIST1H1C, HIST1H1D, HIST1H1E, HIST1H1T, HIST1H2AA, HIST1H2AC, HIST1H2AD, HIST1H2AE, HIST1H2AG, HIST1H2AH, HIST1H2AI, HIST1H2AJ, HIST1H2AK, HIST1H2AL, HIST1H2BB, HIST1H2BC, HIST1H2BD, HIST1H2BE, HIST1H2BF, HIST1H2BG, HIST1H2BH, HIST1H2BI, HIST1H2BJ, HIST1H2BK, HIST1H2BL, HIST1H2BM, HIST1H2BN, HIST1H2BO, HIST1H3A, HIST1H3B, HIST1H3C, HIST1H3D, HIST1H3E, HIST1H3F, HIST1H3G, HIST1H3H, HIST1H3I, HIST1H3J, HIST1H4A, HIST1H4B, HIST1H4C, HIST1H4D, HIST1H4E, HIST1H4F, HIST1H4G, HIST1H4H, HIST1H4I, HIST1H4K, HIST1H4L, HIST2H2AC, HLA-A, KIAA0319, MBOAT1, NKAPL, OR14J1, OR2B6, OR2J3, POM121L2, SCGN, SLC17A2, SLC17A4, TRIM10, ZKSCAN4, ZNF184, ZSCAN31
Module 439: B4GALT4, BTNL3, LRFN5, R3HCC1L, RHO, THRAP3
